Gene list: NREP
Species: Homo sapiens
Database: Harmonizome dataset LINCS L1000 CMAP CRISPR Knockout Consensus Signatures
Description: neuronal regeneration related protein.  (NCBI Entrez Gene Database, 9315)
Link: https://ncbi.nlm.nih.gov/gene/9315
Set type: gene perturbation
Association: gene-gene associations by differential expression of gene A following perturbation of gene B
Measurement: gene expression by L1000 assay

Increased expression (249):
LTF ATP6V1D ZDHHC6 LCN2 CD9 CDH1 H1-0 LXN GPX1 RGS10 KRT13 TARP SIRT3 SELL NPC2 CAPG CDH3 XPO7 LST1 CCL5 GPD1L WASHC4 DCXR CLDND1 KRCC1
ITGAE MSMO1 LTB CD2 LBH GSAP RHCG CTSB RCAN1 FABP7 MSMB SPRR3 NKG7 ALOX5AP S100A12 ALDH2 SPRED2 AOC1 GSTO1 GZMK TMEM38B JCHAIN EXOC5 SELENOW GGH
CXCL12 GCA LY6D RUBCNL OLFM4 LTA4H ABLIM1 CD8A MYB PRDX3 PLPBP CEACAM7 RDH11 TMOD3 KRT15 MMP12 BCL2A1 ARL3 CETN2 FERMT1 ANKS1B CRYL1 ADD3 PADI2 EIF2AK2
KRT5 ESD THYN1 MICAL2 RARRES1 NBL1 STEAP1 CD200 TST TCN1 NEBL ZBTB18 MMP8 ZDHHC4 GLOD4 LSM1 CEACAM8 ALCAM LAPTM5 SLC4A1 SIAH2 RPRD1A ANXA3 ALDH6A1 LPXN
S100A8 PHYH TNFAIP3 FZD6 VCAM1 SPOCK2 YPEL5 SCD CMPK1 CSGALNACT1 PLGRKT AKT3 RNASE6 CYP4F3 AZIN1 CHPT1 TMEM14B MAT2B FXYD3 SCNN1A DEFA4 FAM171A1 SLA SKIC8 PTP4A1
AREG NQO1 BPI TM7SF2 WFDC2 GABRP BPGM CNN3 ERG28 S100P OAT EAPP RPL36 MAD2L1 LGALS3 NCOA4 WBP1L ASCL1 GALNT1 FBXO34 RNF130 ARHGAP26 JPT2 CSF2RB GOLGA7
GABARAPL2 FIS1 RPA2 EEF1D POLB ACTN1 DCK COMMD8 BANK1 CTSS KRT19 PDE4B SDC1 SMC6 CRNN DMTN TNS1 FKBP3 CLDN8 VTI1B UBL3 SRC MYCL ELOVL5 CREBL2
ERLIN2 NUDT4 COMMD10 DNTT FOS FCER1A SKP1 RLIG1 IFT27 CRK MARCHF2 DNAJB9 SPARC CD52 KLK12 MINPP1 ACAT1 SPINK5 IL7R CPOX HPF1 ERH MUC4 RHOB TMPRSS11D
SINHCAF MOXD1 ZFAND1 KDELR2 DHRS3 APOC1 FOXG1 ZNF410 RHOT1 CHP1 CCNA2 MOSPD1 RNF11 PKIG MS4A3 DPY19L4 TAL1 SLC30A9 MAL MXRA7 STON1 PRTN3 ASH2L STX8 DHCR24
RBX1 NMRK1 POT1 ERGIC2 JADE3 PRG2 ISG20 RSL24D1 PCYOX1 KPNA4 IFT52 PPP2R3C SLC19A2 HAS2 CEMIP ORC5 GOLPH3L OPTN RNF14 TPST2 ATP10B TSPAN6 ABHD10 CX3CL1

Decreased expression (249):
SSBP2, NEFH, DCLK1, MAGEA3, CLU, MAP7, CPE, RTN2, GUSBP3, ITPRID2, HSPA1A, FN1, TENT5A, AMIGO2, MGLL, TGFBI, ITM2A, TM4SF1, CHGB, SYNGR3, PDGFD, IGF2BP3, ZNF83, RHOBTB3, NEAT1,
AHR, TFPI2, MEN1, HSD17B2, REEP1, NELL2, PMP22, NOTCH2NLA, NTS, NID1, CXCL14, TIMP1, ADARB1, FZD2, SLC75A1, L1CAM, DMD, ZNF160, ISG15, SELENOP, GRIA2, OSR2, CYP26B1, MAFB, STAB1,
SNAI2, COG7, SLC20A1, SCGB1D2, COL6A3, AKR1C1, DDX21, ABCG1, SLCO3A1, COLEC12, SCGB2A2, COL4A5, ASS1, IER5, MAGEA12, SKIC2, IGSF3, MAF, ACKR3, PHIP, PLK1, INSM1, COL3A1, OLFM1, GTF2H2B,
GABRE, CADM1, SYT1, HOXC6, GOLGA8A, FBXW12, ADGRG2, DST, DKK2, PCSK1, LAMB1, POSTN, TBC1D8, LPCAT1, PRR11, RABEP2, NRCAM, HS2ST1, EPB41L3, CCL8, H2BC12, NPIPB3, ZNF721, CD40, QPRT,
ITPR3, FST, DOCK9, OBSL1, MT2A, CYTH1, TFPI, HAUS2, PLXNB2, ATP8B1, CYP1B1, CTSA, SIDT2, CHST1, GBP2, MMP1, DNAJA3, SAP30, COL1A1, PTK2, PCOLCE, PELI1, EDNRA, SLC39A8, NBPF10,
AKR1C3, CTSC, PAPSS2, VAMP1, TENT4A, ZIC1, TENM3, RIN2, TGFBR3, HEPH, CGA, H1-2, CFH, CSAD, DIP2A, MAEA, NEFM, FRZB, SCGN, RNASE1, NNMT, ARNT2, RAI2, LAMA4, RASIP1,
MMP3, CARD10, RET, RCAN2, MTCL1, PTGS2, ARHGAP29, RBM26, DKFZP586I1420, ZNF611, PNN, ACTC1, GAREM1, WSB1, FAT4, PTBP2, SCAF4, SERPING1, KCNK3, MEIS1, FRY, RBM6, PLCB3, SPINK2, AKR1C2,
LY6E, MRC2, EGLN3, HSPA6, ZNF512B, KLC1, RTN1, CDR2L, COL15A1, COL7A1, TUBA4A, SLC24A3, ARHGAP17, P3H2, MAST4, F13A1, NAIP, CITED2, RGL1, TWIST1, AHNAK2, CP, PEG10, ELF4, SNRNP70,
TGFB1, EMP3, MAGEA1, LAMB2, ATP2B1, ARHGEF40, UBR4, TDO2, PAGE1, GOLGA8H, HNRNPDL, TSPAN4, GAL, KANK2, SDHAP1, SST, INA, ADGRF5, COMT, PROCR, RGS13, CBX1, HOXD1, ENPEP, CLEC2B,
FLRT2, GNG11, PRRC2C, CHGA, MX1, TAGLN, CTSL, KRT17, EXT1, PIEZO2, FAM13B, POLR1B, SULT1A1, AGAP1, SDHA, RUNX1T1, CYTL1, TIMM22, SV2B, SDC2, RNF4, SLC2A6, XPO6, PI4KA
